# SARS-CoV_96Hour_23935999_GSE47960

Organism: Homo sapiens
Source: Harmonizome dataset GEO Signatures of Differentially Expressed Genes for Viral Infections
Set type: virus perturbation
Association: gene-virus associations by differential expression of gene following viral infection
Measurement: gene expression by microarray

Increased expression (300):
HEBP1 ZXDC BHLHE40 SRPRA HERC6 TRIM44 ZC3HAV1 EXOSC2 FURIN STK24 AARS2 CBR1 HSH2D DUSP5 PEX14 NCOA6 P4HB WIZ ATG4B PIM3 ID1 ZNF707 DTX3L TNFRSF1A KDSR
TRIM14 KRT19 MOV10 SHISA5 USP42 NMT1 MX1 IFITM1 PRRC2B CLEC16A EHD2 BCORL1 MYO9B GTF2IRD1 HRH1 TRANK1 VDR GYS1 NLGN2 DDX60 HPS4 AHDC1 GTPBP1 NUP62 SCAMP4
IFI44 RUBCN IFITM3 GUSB ZBED4 DSN1 TENT5A PGAP4 AKAP8 TTC38 STAT1 ARHGEF17 GTPBP2 ARHGEF10L ST14 METRNL IFIT5 OAS1 TENT4A SIRT6 CORO2A B4GALT3 PSME2 NEO1 IFIT3
RNF44 PABIR3 IRF9 IRF2BP2 DIMT1 METTL13 RAD54L2 B4GALT5 ZNF304 UBE2R2 LEMD2 DUSP12 PISD IRF2 GLI3 MARCHF5 TMEM248 RNF213 PHLPP2 DAB2IP SNHG12 SYVN1 LAD1 RAI1 BSDC1
RNF114 FERMT1 ADAR AMOTL2 SLC35C1 ULK1 PUSL1 B4GALT1 AKIRIN2 CCDC85C DGCR2 NAV1 ZBTB2 EIF2AK2 PNPT1 SLX4 IFI35 PLEKHG3 CRKL HECTD4 XAF1 GARRE1 AK2 BCL3 ARF1
NPC1 PPM1K SLC25A28 ETV7 TBCC TRAF7 TPBG ZDHHC16 NCSTN MRPL16 TOR1B MAPK1IP1L RTL6 STON2 LGALS9 TBC1D13 LRP10 ADM OAS3 YWHAB CHSY1 RAB43 CAMKK2 RAC1 KBTBD11
PRKAR1B C6orf62 ZNF764 BNC1 MLKL RRAGC TAF3 PHF11 KDM6B SMOX HESX1 USP35 KDM2A ASXL2 NLRC5 ARID1A RBM15B CD81 ITPR3 CRAMP1 PDPK1 PLEKHM1 IL20RB PHF13 TOMM70
ISG15 KRAS VEGFA MAEA OSBPL2 SZT2 ZFP36L1 TRIM8 UBE2L6 GEMIN4 PATZ1 ASB7 FZD2 EYA2 LGALS9C HDX KIF1C TMEM132A DDX60L ANKFY1 TRIM25 ELF1 BRD4 DNAAF9 NISCH
NEK9 RBMS2 CTDSP2 FAM234A N4BP1 SHFL OXSR1 STAT2 TNFRSF25 TRIM11 PPP1R26 PLSCR1 MAPK7 ZNF250 RPTOR RRBP1 BATF2 ABTB2 AFG3L1P SEC13 RIGI PARP12 CDCP1 DIAPH1 STIM1
IKBKB SAMD9 SAMD9L VCPIP1 FZD5 ARHGEF37 GSE1 POLR3D GCN1 YTHDF1 ITSN1 NOL3 PCDHGA8 CDC42EP2 FOS SOCS1 RELB ACE2 WDR5 UBQLN1 PAX9 MRPS18B TICAM1 PLXNC1 ZNF134
UBE2Z CIC MID2 DHX58 RYBP FBXO41 SIDT2 PDCD7 IFIT1 IFITM2 MSL1 EGR1 USP18 PATL1 ALOX5 RAPH1 ZNF142 GRN MX2 HERC5 TMEM8B SERPINC1 DNMBP GLRX2 AP3D1
C1orf226 OAS2 MFN2 CHPF2 IFIH1 SDF4 ZNF284 METTL4 LGALSL KIF1B WASF2 CHAF1A ZNF212 RREB1 INTS9 ARIH2 IGSF3 C1orf159 AGRN STARD4 MYD88 TATDN2 BAG3 IRX2 IFI44L

Decreased expression (300):
GOLPH3L UBL3 CACYBP BTBD1 RPS27A C11orf58 SCG3 ADGRA3 CTBS TRAPPC11 TDP2 FAM120B STXBP4 LSM3 TCEAL1 ADSS2 COL21A1 PPIG SMAD2 HACL1 CSTF3 PROM1 COPS3 TTC21B UTP18
DET1 PDCD6IP WDR5B DPY19L1 RB1CC1 THAP1 LRTOMT BRCA1 KIFAP3 NUP133 DENND4A HAT1 CHCHD5 RPLP1 ATR ARL6IP1 RPL26 RBM45 ZMAT2 LOC100506990 ZNF875 UMODL1-AS1 PBLD YIPF6 GNPDA2
APTX CCT5 GALNT1 POC1B TP53BP1 PSMA3-AS1 KRCC1 GDI2 CTNNAL1 NT5DC1 CNOT10 XPNPEP3 SSX2IP TMED5 CHD1L NMRK1 POLG2 SDCBP ANAPC5 IFT80 DYNC2H1 FMO4 ERCC4 PIR VDAC1
PPP1R2 ACTR10 WRN ACYP2 ASB3 SANBR TENT4B BBS10 SLC35A5 DNAJC3-DT FBXW11 PRPF18 ETF1 ZNF25 TAX1BP1 NUCB2 GBE1 VEZT CCDC34 PPP2R5C MINDY3 CDADC1 ARIH1 DUSP19 HNRNPK
CREBL2 MTAP TNPO1 ATP5MG PDCD2 PTPN11 ELP2 TRIM37 CDC42 HCFC2 PRKAB2 MYB COG6 PSMC6 FRK MTREX CEP44 SPOPL PREPL SOAT1 LRRC37B PCM1 ABCA5 TRIP12 NBEA
HDHD2 TMEM237 HSP90AB1 NRDC POLR2B MSANTD4 RPA2 BORCS7 PGM3 RBM4B DDX18 FAM174A LRRC37A4P AKR7A2 ZNF688 CPLANE1 MAPK10 SLC25A16 PPP1R8 GOLGB1 PSD3 SUN1 SYNE2 DNAI7 KIF21A
ELP1 COPS4 TADA1 RECQL ZNF664 GNPAT MRRF MFN1 ZW10 ABCB10 ZNF24 ZNF35 SNX13 USO1 YWHAE TRIQK GLOD4 SLF1 COQ9 LRRIQ3 GGCT ANKRD13C RADX RAD17 ZNF33A
LOC100130950 SNX2 GOLGA2P5 MRPS35 PPP1R9A XRCC5 NET1 PTK2 ABCE1 CCT8 NDUFS1 PIGK RPL34 UBB DDX6 RBM12 NIPSNAP3A TRPM7 TMTC3 MTMR6 TPP2 RARS2 DNTTIP2 UTP20 PAIP2B
EEF1A1 UBE2T TMEM232 FBXO30 BTBD8 ZNF10 CRNDE RGPD5 NAT1 CDC16 ZNF20 PRELID3B KRR1 EID3 FPGT CANX HSPA4L ARMC1 NUP37 HDLBP NUDT21 PWP1 HMGB1 USP32 CRNKL1
RAB11A FSD1L CCDC28A NEK1 PSMG1 KIAA0753 TRAPPC4 CALCOCO1 TWF1 UACA CLTC ATRX HPS3 MPL MFSD6 ZBTB11 MTMR2 BTBD16 EIF3D NACA2 TRAPPC8 ARL3 SLC30A9 MMS19 UBE4A
INTS4 WDR19 NBAS EIF1AX LOC389705 PIK3C3 HSPA8 DDX3Y VPS41 CCNH KLHL9 RPA3 LOC257396 ANKRD37 SGK3 FXR1 ANKRD65 PTGR2 IMMP1L DZIP3 PSMC1 HTATSF1 CCNDBP1 DDX1 RNU12
ORC5 KIAA1191 TOP2B MEAF6 GSTA3 LOC644656 ANKRA2 TAF2 UFSP2 TMEM106B NDFIP2 ZNF396 HLA-DRA TMEM42 ARMCX5 ZCWPW1 DUSP14 RPS25 ZNF555 GOLM2 PPP1R3F NUDT22 HBS1L ZNF420 ZC3H6

Study: GSE47960
Link: http://www.ncbi.nlm.nih.gov/geo/query/acc.cgi?acc=GSE47960
